# Iloprost

Organism: Homo sapiens
Source: Enrichr library LINCS L1000 Chem Pert Consensus Sigs
Set type: genes differentially expressed after treatment with a drug or compound
Resource: https://maayanlab.cloud/sigcom-lincs/#/Download

Up-regulated or higher (247):
RCAN1, STAT3, NDN, RAD23B, PPIF, SRM, ALDH5A1, DDX10, SPOCK2, RPS6KA1, TUBG1, HELLS, LY75, AKAP12, NAAA, PDE4D, FABP5, GMDS, CCNF, TPM2, TFPI, NGRN, JADE1, IFRD2, FABP4,
ALAD, ZNF593, PTPRZ1, TSPYL5, HSPB8, THBD, BSPRY, CSGALNACT1, GPM6B, SFRP1, AQP3, LSM5, RCN2, MT1H, GPR171, NAMPT, ATAD2, GLA, SAMHD1, BZW2, KCNE4, TFRC, ACAA1, RALA, GRIA1,
SERPINB5, XPNPEP1, STOM, TRAF4, DUSP5, ZBTB18, RBM34, RPS6KA5, COBL, MT1E, RAB14, WEE1, ZNF331, NOP16, FKBP5, TAGLN2, PMS1, LGMN, TFDP1, DNAJA3, FBXW2, CXCL2, CHSY1, CA2, EIF5A,
SLC1A1, ZC3H4, QKI, WWTR1, TMT1A, NFIB, AHNAK, PALMD, COQ4, CXCL13, TRIM14, TNIK, TCTN3, TENT5A, BANK1, NLRP2, MYC, SPTAN1, ID4, DRC9, TGFBR3, SLC16A1, SP110, PEBP1, LPP,
CTSL, RGS2, DNAJC1, TUBB6, GLIPR1, ARHGEF6, ID3, SACS, DUSP4, SLC22A4, FRY, PLAC8, ZNF589, KCTD12, RHOBTB3, BMP7, MYBPC1, TERF2, PHLDA1, PRPS1, LOXL2, CDC42, LRP4, CCDC86, PDE4B,
IL7R, GMFG, ITIH5, HAT1, WWC1, HSPA14, SLC4A4, BST2, SORD, PSPC1, ARL6IP1, AHR, REEP1, MAP7, OSBPL11, CBFB, MKNK2, PGAM1, APOLD1, RNF167, TPPP3, POLE3, RDX, FOXA1, TAP1,
RASSF2, SERPINB9, CAPZB, CD59, SEPHS1, PRPF4, IL6, ENPP2, PSMB8, BATF, LAMA4, FANCI, IGFBP4, PDLIM3, TMPRSS2, PACSIN2, PPP3CA, ADGRG6, HACD3, SIK1, NR1H3, DCLRE1C, PRPF19, MT1M, MIPEP,
GINS1, ACSF2, NFATC3, LRIG1, PSMD5, RAB20, NEBL, CHRDL1, SET, PLK1, NUCKS1, AZGP1, GJA1, CDC25A, THAP11, TNFRSF12A, TSPAN13, FGL2, RPP38, SELL, NTRK2, VDAC1, TENT5C, RGCC, PRKCB,
MCL1, FOSB, BAZ1A, TBL1XR1, CEBPA, KAZN, ZC3HAV1, CSF1R, CDKN1B, PIP, IL17RB, NOLC1, DHFR, PSIP1, FGF13, PIM2, TMBIM6, EIF2S1, TBC1D4, POLR3E, RHOH, RUNX3, CDCA4, SCUBE2, GPD1L,
PBX1, TCFL5, AREG, CYBRD1, AK4, BID, RNASE6, CDK2, GAS1, ID2, IL2RG, RAB31, ZBTB16, CREM, MCM10, ACKR3, GUCY1A1, COLEC12, CH25H, ATP1A1, BMP2, ANOS1

Down-regulated or lower (244):
NDUFB4, DEPP1, ORM1, CHAC1, GAS2, TSPAN5, SOAT1, CPEB1, CRP, ASPN, APOB, GSTA1, AAMDC, HTR2B, EIF2AK3, SERPINC1, SENP6, MOXD1, GULP1, ALDH1A1, TLK2, AEBP1, GAS6, CRABP2, MTA1,
AGT, LSS, FBLN1, QPCT, SERPINI1, C4BPA, PLOD2, MMP10, FGG, SCGB1D2, FCER1G, BLVRB, AP5Z1, SLCO1B3, AMBP, ITGB1BP1, POLR2L, CCL4, SDC1, WT1, FAM117A, NOTCH1, AGR2, SQLE, ATP2C1,
TMEM45A, PSAT1, LCN2, SEC63, SELENOP, ACSL5, CX3CR1, REG1A, PTGIS, ALOX5AP, RIMS3, VTCN1, ALB, NUPR1, GSE1, LTBP1, AOX1, UGT2B15, S100A8, SLC7A1, ISYNA1, FAP, EIF1, SNX11, RIOK3,
NAV3, KRT34, UBE2J1, CCN5, TNIP1, DEFB1, SERPINA7, IGFBP5, TPST2, SMAD7, ITGAM, CD55, SEC31A, SHOX2, SOS2, CDK5RAP3, TNNT1, AP3S1, MYO1D, ALDH1A2, PFN2, NPC1, CES1, MUC16, SCD,
THBS2, NPTX2, SPP1, CYP3A4, ESR1, FAM3C, HMGN3, MUC5B, HOXD1, FGA, MDK, PLS3, AHSG, PECR, TPSB2, BHMT2, CYP3A7, CHI3L1, TPD52L1, AHNAK2, GSAP, LRRC15, SEC61G, CLDN10, RGS4,
SFTPB, AZU1, HDAC9, RARRES2, CKAP4, RFC2, UCHL1, DPYD, ANKRD11, GALNT12, FGB, ANXA4, SMURF1, CLEC2B, IGFBP1, SPANXC, KRT19, HGD, SPATA20, HSPA6, WIPI1, SCGB2A1, STX1A, ZNF217, TAX1BP3,
LY96, S100A9, DDIT3, PCOLCE2, PDZK1IP1, MFAP5, PEG3, IGFBP6, ACTR3, SST, CRISP3, FCHO1, ACSM3, CBS, TSPAN7, MAN1A1, PDGFRA, IFI30, COPG1, INHBA, TXNDC9, NDRG1, ARID4B, TRIB3, CPB2,
WTAP, SLC2A6, OLFM4, PAH, BEX1, AKR1C1, C4BPB, UAP1, DKK1, TPSAB1, PIR, ASL, SLC11A2, TMEM176B, ITGB5, G0S2, PCP4, FGL1, CPD, APOC3, DCN, GNAS, ARG1, COMP, FBXL7,
AKR1C2, SLPI, ACAT2, CLCN4, PLA1A, CDKN1C, PEG10, AKR1B10, SUGCT, ACSL4, CP, SERPINE1, CHMP4A, SFRP4, SPINK1, PSMF1, RHOB, TMEM131, HSPB1, TGM2, ASS1, ASNS, CDO1, LTBP2, RBP4,
PDGFRL, GAPDH, CCN3, NFE2L1, LAMB3, VAT1, SUPV3L1, COL16A1, KLF2, HP, CCDC92, APOH, SEMA3C, PDGFD, SLC7A11, EIF1B, ELN, MGAM, CHIC2
